Organism: Homo sapiens
Source: Enrichr library L1000 Kinase and GPCR Perturbations
Set type: genes differentially expressed after knockdown, knockout, mutation or overexpression of the named gene
Resource: https://clue.io/

Up-regulated or higher (300):
AAK1 ABCB11 ABCB8 ACKR5 ACSBG2 ACSL6 ADAM10 ADAM22 ADAM30 AFF4 AGRP AKAP11 AKAP5 ALPK1 ANGEL1 ANKLE2 ANKMY1 ANKS1B APMAP ARHGEF12 ARHGEF38 ARMCX4 ASCL3 ASIC3 ASMTL-AS1
ATG10 AZGP1P1 BET1L BMP6 BRD8 C8ORF60 CATSPERG CBR1 CCDC30 CCDC85B CCDC92 CCIN CD209 CD28 CDADC1 CDCA8 CDK10 CDK6 CELA2A CENPI CENPT CEP164 CEP70 CFAP44 CHAT
CHRNA10 CHRNB3 CLCN2 CLN6 CNKSR2 COQ8A CPS1-IT1 CRADD CRISP1 CRYBB1 CRYBB2P1 CRYGB CSNK1E CSRNP3 CSTF1 CYCS CYLC1 CYLC2 CYP2U1 DCAF1 DCAF8 DDX28 DHODH DIPK2B DMC1
EDC3 EED EIF3F EPHA5 EPPIN EXOSC2 EXT2 EZH1 FAM13C FAM204A FAM76A FASTKD2 FBXO41 FGF20 FGF23 FGF4 FHL5 FLJ20712 FLT1 FSCN3 FUBP1 GABPA GAD2 GAS2L1 GGTLC2
GOLGA6A GOLGA8G GOLT1B GPR21 GPX5 GRM6 GSG1 GSTCD GSTT4 GUCY1A2 HCG4B HDAC6 HEMK1 HESX1 HIGD1B HNRNPDL HOXC11 HR44 HS3ST3B1 HSF2BP HTR1D HUS1 IFT122 IL17A IL1RAPL2
IL21 INS INTS15 JAK3 KCND1 KIF4A KLF12 KLHDC4 KLHL12 KLHL29 KLK15 KRT32 KRT35 KRTAP2-4 KXD1 LCMT2 LDHAL6B LIG3 LINC00328 LOC100093698 LYRM9 LYZL6 MAN2C1 MAP1LC3B MAPK11
MARCHF7 MCCC1 MED31 MFAP3 MGAT1 MID1 MINDY2 MLLT10 MMRN2 MRPL11 MS4A5 MSH4 MSX2 MTCL2 MTNR1A MTOR MUS81 MYO9B NDST3 NEK2 NFRKB NLGN1 NMBR NPHP4 NPM1
NPY2R NR2E1 NR5A2 NSUN7 NUDT7 OCLM OR1F1 OR7A17 OR7E24 PDCL PDE1C PDHA2 PES1 PGK2 PHC3 PHEX PHLPP2 PIWIL2 PKDREJ PLK4 PLP2 PMS2P3 PNLIP PNLIPRP1 POLR1HASP
POM121L9P POU6F1 PPP2R1B PPY PROX1 PRPS1L1 PRY PSMD9 PTPN14 PTPRB PVT1 RAB40AL RASGRP2 REG1CP REPS1 RFXAP RGSL1 RNASEH2B RNFT1 ROBO4 RPL7 RPS28 RPS2P45 RPS7 RRH
RRN3P1 SAG SCN10A SDHD SHCBP1L SIK2 SIN3B SIRT5 SKIC8 SLC1A5 SLC25A14 SLC35A2 SLC9A5 SLCO1A2 SMARCD1 SMIM2 SOCS7 SOX2 SP2 SPAM1 SPATA6L SPIDR SSRP1 SSX7 STXBP5L
SUGP1 SUPT5H SUV39H1 SYCP1 SYN2 TAAR3P TAS2R14 TAS2R4 TBC1D2B TBX2 TEX41 THOC1 TIMM50 TLR4 TMC7 TMEM70 TMEM80 TMOD2 TRAF6 TRAPPC2L TRIM10 TRIM3 TRMO TRPM3 TTC31
TTPA U2AF2 UMPS UNKL USE1 UXT VAPB VENTX XYLB ZBTB1 ZFYVE9 ZNF154 ZNF180 ZNF221 ZNF223 ZNF224 ZNF280D ZNF35 ZNF362 ZNF451 ZNF460 ZNF493 ZNF518A ZNF76 ZPBP

Down-regulated or lower (300):
TRBC2, RRAGA, ASCC1, KRT3, LRRN2, NMUR1, KLF17P1, CRYGC, GON4L, PDLIM7, SLC1A7, MYL7, NEU2, HIPK2, LLPH, PYGO1, VPS45, PBOV1, HNRNPUL2, ANGPT4, ATP1B4, TNKS, TBX10, SARS1, CASR,
GRK1, RXFP3, DNMT1, GPR50, MRC2, CABP5, FGF6, HEYL, MC5R, GNAT3, SLC22A17, RASA3, CDKL5, TUBGCP2, RPS20, PDX1, TONSL, HLA-DOA, DUX4L8, CACNA1G, NPY6RP, KAT8, RGS2, PCDHA10, GLP1R,
KCNQ1DN, RPS6, VIPR2, GH2, AMN, PRKAA2, PODXL2, LIM2, S100A4, ESRRA, OPRL1, CDC14A, TAPBP, KRT8, BRF1, FETUB, IGF2-AS, LOC646934, GDF15, DSTNP2, FOXE3, ARHGAP1, ADRA1D, TBX5, ATP2A2,
C13ORF41, LMAN1L, REEP2, DOC2B, SEMA6C, CDX4, RPS29, MYH13, H3-4, H2BC15, UBE2A, RPA1, RCE1, ANP32CP, CCAR2, CRHR2, KRT18, NVL, MYH15, GJA8, FUT5, UCP3, GCGR, LLGL1, MACO1,
NIPAL3, CHRNA4, PLEKHH3, GBX2, FASTK, LTBP4, MED25, NECTIN1, FNTB, HNF4A, MSI1, IKZF4, HNF1A, CLDN14, SUMO4, ACTL6B, FAAP100, GART, GRM1, HTR3B, NOP14-AS1, DDR1-DT, GABRA3, XRCC4, PAX3,
GRIN2D, DDIT4, LOC100129648, PGM1, HCFC1R1, KIF2A, CACNG5, GLRX, HCRTR1, SNX29P2, PRUNE1, CFAP410, GPR32, IFNA6, ADGRF1, KCNK13, QSER1, EYA3, FOSL1, MAGEC3, ZNF79, DYM, SCFD1, RPS24, OR2B6,
CDK12, SYNM, FOXP3, LOC220077, POU4F3, PMF1, MTHFR, ULBP1, HTR1A, RPS18, CACNA1E, FOXD3, HES2, NDOR1, PTGDR, CDK7, SPDEF, NPAS1, DLGAP1, KCNB2, ASIC4, ZMYM5, PRKN, CCDC25, SLC18A3,
PSPN, NPPA, MBL1P, PML, MECP2, HOXA6, RNMT, ZPR1P1, ADAMTS8, ALX4, FICD, PDZD7, OTUD7B, NGB, DIO3, AVPR2, FLJ13224, ASMT, BFSP2, TCL6, PCDHA2, DNM1, ST8SIA5, TMSB4Y, MKRN7P,
FER1L4, SOX1, ECH1, SAMD14, OSBPL10, IL17RC, ARL4D, VAC14, ZNF324B, CRACDL, LRRC23, KIF26B, MYCNOS, GFRA2, FOXN1, ZNF771, OR3A2, PCBD1, MLNR, ZNF205-AS1, IBA57, BRSK2, ZSCAN32, DDX23, ADAMTS7,
DNAJB12, FASTKD4, LBX1, EXOSC1, CNGB1, SCT, DRD4, IRGC, TSPY1, BCL2, CACNG4, SARDH, DCAF13, FBXW10B, MNMIP1, GRIK5, KRT38, CCDC28B, PPP2R5A, DLX6, TMEM156, ZP2, C3orf36, HTR7P1, ZFHX2,
KCNAB3, TEX28, GLRA1, EEF1A1, SLC25A42, TLX2, RFC1, KCNC4, GEMIN7, HIF1A, RTEL1, AGFG1, TBX1, PPP1R37, FGF8, SCAND2P, NCOR2, GNAT1, PCDHA5, MYRF, ABCD1, NSDHL, DHRS7, PCGF2, TNXB,
LOC100130741, LIMK1, NKX6-1, ABO, CHRM2, TTC22, RAB3GAP1, APC2, DRD3, LY6G6E, ACKR2, SLC52A1, MINAR1, P2RX3, OCM2, ERC2-IT1, DOT1L, SOX14, SEMA3D, SSTR5, DTNB, DRICH1, ADRA1B, DTX3, MAST1

Set: KCNG1 knockdown 96h HCC515
